BRD-K81528515_nilotinib_HA1E_24_h_3.33_um
Homo sapiens, Harmonizome dataset LINCS L1000 CMAP Signatures of Differentially Expressed Genes for Small Molecules

Set type: small molecule perturbation
Association: gene-small molecule associations by differential expression of gene following small molecule perturbation
Measurement: gene expression by L1000 assay

Increased expression (45):
- ELK3 (ETS transcription factor ELK3)
- SYNM (synemin)
- RARRES1 (retinoic acid receptor responder 1)
- MBP (myelin basic protein)
- CXCL1 (C-X-C motif chemokine ligand 1)
- COL6A1 (collagen type VI alpha 1 chain)
- TCN1 (transcobalamin 1)
- CYBA (cytochrome b-245 alpha chain)
- TUBB6 (tubulin beta 6 class V)
- NRN1 (neuritin 1)
- CHN1 (chimerin 1)
- PTGS1 (prostaglandin-endoperoxide synthase 1)
- CCND1 (cyclin D1)
- TNFSF10 (TNF superfamily member 10)
- AKAP12 (A-kinase anchoring protein 12)
- MEIS2 (Meis homeobox 2)
- STC1 (stanniocalcin 1)
- GNAS (GNAS complex locus)
- GABRP (gamma-aminobutyric acid type A receptor subunit pi)
- WFDC2 (WAP four-disulfide core domain 2)
- RNASET2 (ribonuclease T2)
- CD44 (CD44 molecule (IN blood group))
- COL6A2 (collagen type VI alpha 2 chain)
- 1060P11.3
- SCG5 (secretogranin V)
- PLCB1 (phospholipase C beta 1)
- DDX3Y (DEAD-box helicase 3 Y-linked)
- TRIM2 (tripartite motif containing 2)
- LOC100505650
- FOSL1 (FOS like 1, AP-1 transcription factor subunit)
- DUSP6 (dual specificity phosphatase 6)
- BCHE (butyrylcholinesterase)
- GLRX (glutaredoxin)
- HDAC9 (histone deacetylase 9)
- CXCL8 (C-X-C motif chemokine ligand 8)
- LTF (lactotransferrin)
- ASPH (aspartate beta-hydroxylase)
- CASP10 (caspase 10)
- SLPI (secretory leukocyte peptidase inhibitor)
- SVIL (supervillin)
- FXYD5 (FXYD domain containing ion transport regulator 5)
- PRKAR2B (protein kinase cAMP-dependent type II regulatory subunit beta)
- MME (membrane metalloendopeptidase)
- PIK3R1 (phosphoinositide-3-kinase regulatory subunit 1)
- PLAAT4 (phospholipase A and acyltransferase 4)

Decreased expression (52):
- ACAT2 (acetyl-CoA acetyltransferase 2)
- ACKR3 (atypical chemokine receptor 3)
- ACTA2 (actin alpha 2, smooth muscle)
- AMIGO2 (adhesion molecule with Ig like domain 2)
- AOPEP (aminopeptidase O (putative))
- AREG (amphiregulin)
- BHLHE40 (basic helix-loop-helix family member e40)
- CD52 (CD52 molecule)
- CD69 (CD69 molecule)
- CLIC3 (CLIC family member 3)
- COL5A1 (collagen type V alpha 1 chain)
- COL5A2 (collagen type V alpha 2 chain)
- CPE (carboxypeptidase E)
- CTSZ (cathepsin Z)
- CYP1B1 (cytochrome P450 family 1 subfamily B member 1)
- CYP51A1 (cytochrome P450 family 51 subfamily A member 1)
- DAAM1 (dishevelled associated activator of morphogenesis 1)
- DHCR7 (7-dehydrocholesterol reductase)
- DMAC2L (distal membrane arm assembly component 2 like)
- EFHD1 (EF-hand domain family member D1)
- ENPP2 (ectonucleotide pyrophosphatase/phosphodiesterase 2)
- GSN (gelsolin)
- GSTA4 (glutathione S-transferase alpha 4)
- HMGCS1 (3-hydroxy-3-methylglutaryl-CoA synthase 1)
- HPGD (15-hydroxyprostaglandin dehydrogenase)
- IGFBP3 (insulin like growth factor binding protein 3)
- IGKC (immunoglobulin kappa constant)
- INSIG1 (insulin induced gene 1)
- KLF4 (KLF transcription factor 4)
- LAMP3 (lysosome associated membrane protein 3)
- LDLR (low density lipoprotein receptor)
- LMCD1 (LIM and cysteine rich domains 1)
- LSM5 (LSM5 homolog, U6 small nuclear RNA and mRNA degradation associated)
- MIR22HG (MIR22 host gene)
- MSMO1 (methylsterol monooxygenase 1)
- NNMT (nicotinamide N-methyltransferase)
- PAWR (pro-apoptotic WT1 regulator)
- PBX3 (PBX homeobox 3)
- POSTN (periostin)
- RGS1 (regulator of G protein signaling 1)
- SATB1 (SATB homeobox 1)
- SCD (stearoyl-CoA desaturase)
- SFRP4 (secreted frizzled related protein 4)
- SFTPB (surfactant protein B)
- SIK1 (salt inducible kinase 1)
- SLC1A1 (solute carrier family 1 member 1)
- SQLE (squalene epoxidase)
- SRC (SRC proto-oncogene, non-receptor tyrosine kinase)
- SULF1 (sulfatase 1)
- TFRC (transferrin receptor)
- TOX3 (TOX high mobility group box family member 3)
- XIST (X inactive specific transcript)
